Gene set: TMEM9B
Species: Homo sapiens
Database: Harmonizome dataset CM4AI KOLF21J CRISPRi Gene Perturbation Atlas
Description: TMEM9 domain family, member B.  (NCBI Entrez Gene Database, 56674)
Set type: gene perturbation
Association: gene-gene perturbation associations by differential expression of gene A following perturbation of gene B
Measurement: gene expression by RNA-seq

Increased expression (245):
GPR52, UCP1, TYRP1, XCL2, CCDC85A, SPINT3, KCNRG, PTGFR, GCKR, C3orf22, B3GALT2, CDKN2B, OSR2, OR5B12, SLC46A2, OR8A1, CD19, MAGEA9, UGT1A8, PCDHB6, TM4SF1, DDN, TNFSF15, GNAT3, C9orf152,
OR1L8, BMP5, CYP27B1, ETV2, PRR22, SLC22A7, HES2, SGCA, ERAP2, FGF9, CD33, RASSF6, DIO1, ETFB, SHISA7, UMODL1, F2, MAGED4, WNT8A, TREML1, TREML2, SPATA31C2, B3GNT4, OR6B1, FAM90A11,
CPHXL2, HTD2, DERPC, STING1, H2BC1, GOLGA6L7, GPX5, KRT80, SPRR2B, FIMP1, CABCOCO1, TAFA3, ACKR5, EPCIP, TEX53, EXOC1L, CIMAP1D, CIMAP1B, HOATZ, H3-4, DEFB131B, SPACDR, WNT16, GPR37L1, GCSAM,
PRB2, HDC, IZUMO4, RAET1G, ZNF98, COL19A1, TMEM212, TNFRSF13B, SLC6A7, SLC5A1, CCDC13, LOC107986837, ARMCX5-GPRASP2, PRDM7, ZAR1L, IL1R1, TMEM179, SPDYC, SCN7A, FCGR2A, CHRD, TNFRSF14, VTN, NLRP9, PRND,
DQX1, S100A14, BTNL8, BTNL9, CXCR2, CTAGE9, CYP2A6, DUOX2, SULT2A1, NPFFR1, GP9, RGS11, MRLN, SCGB1A1, SMYD1, ALAS2, IL17REL, TMEM132E, KCNK3, ABCG8, RSAD2, ARHGAP20, CH25H, CGB2, C22orf42,
CLEC1A, ALDH3A1, TYR, GPR150, ETV3L, LMX1A, EOMES, DRC1, TEX29, SLC36A2, FANCB, PRSS37, VAV1, BCO1, KISS1, HRCT1, EMILIN1, KLK5, CFAP47, IP6K3, UTS2R, SMIM17, CDH17, GOLGA8K, ALLC,
ADAM29, RGR, PIK3C2G, ACTR3C, FITM2, FITM1, CHRM4, KRTAP10-5, GREM1, PATE1, KCNJ15, CD86, TTC34, ADRA1D, CYP3A43, ANXA1, PRRX1, KCTD4, SHOX, LANCL3, AHSG, ANGPTL6, NTNG2, IL17B, STOML3,
ACKR2, ANKRD33, HEPACAM, RRP15, HES4, TSNAXIP1, NPY5R, ABCC4, ADAMTSL1, NADSYN1, NHLRC2, NRP2, SYNRG, TMEM196, HPS3, EMC9, LAMTOR1, TMEM208, FERRY3, CTXN1, PLA2G15, SLC15A1, MYRIP, ARHGAP26, PRSS51,
ZFP57, CTF1, POLR2J, ZDHHC9, ZNF385D, SHLD3, LAMTOR5, ABHD18, ZNF266, DPYSL3, DNAJA4, RNF214, SIRT1, CPM, REEP1, NPIPA6, NHLH2, TNMD, METAP1, ACADL, SERTAD4, PYGO1, B3GNT2, RBM38, WDR89,
ESR2, FAM50A, BABAM2, COX6B1, BAP1, TSC1, A2M, SH3KBP1, NXT2, CCDC148, NSG1, TAF15, COX5A, BZW1, USP44, CCT8, MRFAP1, OFD1, LBR, ZNF681

Decreased expression (102):
- TSPAN16 (tetraspanin 16)
- PCDHGA7 (protocadherin gamma subfamily A, 7)
- SPINK14 (serine peptidase inhibitor Kazal type 14 (putative))
- GPAT2 (glycerol-3-phosphate acyltransferase 2, mitochondrial)
- TNNI3K (TNNI3 interacting kinase)
- MIXL1 (Mix paired-like homeobox)
- RNASE1 (ribonuclease A family member 1, pancreatic)
- SPINK9 (serine peptidase inhibitor Kazal type 9)
- NLRP7 (NLR family pyrin domain containing 7)
- ADAM21 (ADAM metallopeptidase domain 21)
- ACAN (aggrecan)
- FGF18 (fibroblast growth factor 18)
- PPEF1 (protein phosphatase with EF-hand domain 1)
- MUC19 (mucin 19, oligomeric (gene/pseudogene))
- CPB2 (carboxypeptidase B2)
- KLHL10 (kelch like family member 10)
- NPIPB7 (nuclear pore complex interacting protein family member B7)
- CALY (calcyon neuron specific vesicular protein)
- CSDC2 (cold shock domain containing C2)
- TBC1D28 (TBC1 domain family member 28)
- FCRLB (Fc receptor like B)
- LDHAL6A (lactate dehydrogenase A like 6A)
- CD200R1 (CD200 receptor 1)
- PPP6R3 (protein phosphatase 6 regulatory subunit 3)
- RAPSN (receptor associated protein of the synapse)
- PCDHA13 (protocadherin alpha 13)
- TMEM221 (transmembrane protein 221)
- UBXN11 (UBX domain protein 11)
- ZNF165 (zinc finger protein 165)
- PDE1A (phosphodiesterase 1A)
- INO80 (INO80 complex ATPase subunit)
- GHRL (ghrelin and obestatin prepropeptide)
- SPTBN4 (spectrin beta, non-erythrocytic 4)
- PCF11 (PCF11 cleavage and polyadenylation factor subunit)
- DDIT4L (DNA damage inducible transcript 4 like)
- ZNF322 (zinc finger protein 322)
- TMEM43 (transmembrane protein 43)
- PTGR3 (prostaglandin reductase 3)
- CORO2A (coronin 2A)
- SC5D (sterol-C5-desaturase)
- C11orf96 (chromosome 11 open reading frame 96)
- SKIDA1 (SKI/DACH domain containing 1)
- SPICP3 (Spi-C transcription factor pseudogene 3)
- TCF7L2 (transcription factor 7 like 2)
- PSPC1 (paraspeckle component 1)
- SCN11A (sodium voltage-gated channel alpha subunit 11)
- TFB1M (transcription factor B1, mitochondrial)
- PCDHB14 (protocadherin beta 14)
- DNAH11 (dynein axonemal heavy chain 11)
- TMEM87A (transmembrane protein 87A)
- RNF2 (ring finger protein 2)
- WTIP (WT1 interacting protein)
- FAM217A (family with sequence similarity 217 member A)
- FREM2 (FRAS1 related extracellular matrix 2)
- SLC35E4 (solute carrier family 35 member E4)
- FGD6 (FYVE, RhoGEF and PH domain containing 6)
- MFGE8 (milk fat globule EGF and factor V/VIII domain containing)
- CHPT1 (choline phosphotransferase 1)
- DDX59 (DEAD-box helicase 59)
- ANP32E (acidic nuclear phosphoprotein 32 family member E)
- ALDH1L1 (aldehyde dehydrogenase 1 family member L1)
- WFDC10B (WAP four-disulfide core domain 10B)
- LYSMD2 (LysM domain containing 2)
- CELSR3 (cadherin EGF LAG seven-pass G-type receptor 3)
- TULP1 (TUB like protein 1)
- ZNRD2 (zinc ribbon domain containing 2)
- RHOV (ras homolog family member V)
- CCDC160 (coiled-coil domain containing 160)
- CUX2 (cut like homeobox 2)
- BTN3A1 (butyrophilin subfamily 3 member A1)
- SMYD4 (SET and MYND domain containing 4)
- FAHD1 (FAH domain containing oxaloacetate decarboxylase 1)
- GSG1L (GSG1 like)
- F13A1 (coagulation factor XIII A chain)
- IFIT1 (interferon induced protein with tetratricopeptide repeats 1)
- POLN (DNA polymerase nu)
- ANXA9 (annexin A9)
- RAB40B (RAB40B, member RAS oncogene family)
- MAFF (MAF bZIP transcription factor F)
- NRBP1 (nuclear receptor binding protein 1)
- RABGGTB (Rab geranylgeranyltransferase subunit beta)
- USO1 (USO1 vesicle transport factor)
- GTSE1 (G2 and S-phase expressed 1)
- FPGT (fucose-1-phosphate guanylyltransferase)
- TNFRSF12A (TNF receptor superfamily member 12A)
- PIBF1 (progesterone immunomodulatory binding factor 1)
- APEH (acylaminoacyl-peptide hydrolase)
- RCOR2 (REST corepressor 2)
- DUS2 (dihydrouridine synthase 2)
- RALB (RAS like proto-oncogene B)
- MIA2 (MIA SH3 domain ER export factor 2)
- TBC1D9B (TBC1 domain family member 9B)
- TRIAP1 (TP53 regulated inhibitor of apoptosis 1)
- CRK (CRK proto-oncogene, adaptor protein)
- TOB1 (transducer of ERBB2, 1)
- DENND5A (DENN domain containing 5A)
- DMC1 (DNA meiotic recombinase 1)
- NCOR2 (nuclear receptor corepressor 2)
- MYO5A (myosin VA)
- CARNMT1 (carnosine N-methyltransferase 1)
- TRIM58 (tripartite motif containing 58)
- NEK9 (NIMA related kinase 9)
